Silenced gene: ANAPC11
Species: Homo sapiens
Database: CM4AI KOLF21J CRISPRi Gene Perturbation Atlas, Harmonizome

Up-regulated genes (239):
A1CF ABHD13 ACOT12 ACTR3C ADAMDEC1 ADH1C ADIPOQ ADORA3 ADRA1B AGR3 AHR AICDA ALG10B ALLC AMBP AMDHD1 AMH AP3S2 AQP5 ARL5A ARMC12 ASB5 ATOH7 B4GALNT2 BKGD
BTNL2 C11orf58 C11orf87 C11orf97 C1orf198 C5orf47 C5orf58 CABCOCO1 CACNB4 CAMK2B CAPN11 CASR CCDC27 CCL27 CCL5 CCNI2 CCR6 CD5 CD8A CEP135 CHI3L2 CLASP2 CLCNKA CMPK2 CMTM5
CNNM3 COL22A1 COLEC10 COX7A1 CPHXL2 CRYBB2 CRYGA CSF1R CTSS CTXN2 CXCL1 CYP3A43 CYP4A22 CYP4F12 CYSLTR1 DBH DCAF4L1 DDX17 DNAAF6 DNAI7 DRC7 DUSP10 EAPP ECM1 EFNA1
EPPIN ERBIN ESM1 ESRRA ETV3L FAM151A FAM90A12 FAM9C FGF11 FGF21 FLNB FOLR1 FRG2C FXYD2 GALNT15 GDF9 GHRH GJB5 GOLGA8H GPRASP3 GRWD1 GSKIP GSTT2 GSTT2B H2BC3
H2BW1 HCFC2 HEATR9 HIC1 HK3 HLA-DMB HPGDS HPX HTD2 HYOU1 ICA1L IGF2 IGFBP7 IL1R2 IQUB ISLR2 KCNA5 KCNH2 KIF13A KRT222 LAIR1 LGR5 LIPC LOC128125822 LRRIQ4
LRTM3 LTF LYZL4 MAB21L1 MCHR2 MFAP5 MGAM2 MRLN MROH5 MTAP MUC16 MYEOV MYH3 NAA11 NEUROD4 NKPD1 NLRP6 NNMT NOG NXNL1 ODAD4 OLIG1 OLIG2 OR2AJ1 ORM2
P2RX3 P2RY13 PCDHGA8 PCSK4 PENK PGBDF PGC PLEK2 PLEKHG4B PLXNB2 PPP1R14C PPP1R3G PRAP1 PRG4 PRKAR2B PRR15L PTX3 QARS1 RAMP3 RBBP8NL RGL3 RHBDL2 RHOJ RMP64 RNF113B
RPS11 RXRA SCAMP5 SCARB2 SCNN1A SEMA3G SIDT1 SIGLEC5 SLC11A1 SLC12A4 SLC2A7 SLC36A3 SLC45A2 SLFN12L SLITRK2 SMCO1 SMIM47 SOSTDC1 SPAG9 SPEF1 SPMIP1 ST8SIA1 STARD8 SYCP2 SYNE3
SYT5 TACC1 TAL2 TARM1 TAS2R50 TBPL1 TBX18 TCHH TDRD10 TECPR1 TESMIN THBS4 THSD8 TM9SF2 TMEM139 TMPRSS15 TNNI1 TNR TPRX1 TRIM66 TRPV5 TSPAN19 TWIST1 UBA2 UMOD
UQCC3 USP16 VAV1 VNN2 VWA3B WEE2 WNT16 ZFAT ZFP92 ZNF174 ZNF503 ZNF575 ZNF621 ZNF831
